Organism: Mus musculus
Source: Enrichr library RNAseq Automatic GEO Signatures Mouse
Set type: genes differentially expressed between conditions of a GEO RNA-seq study

Up-regulated or higher (250):
Dbi, Crk, Sdc2, Jhy, Pax6, Gm28923, Scn3a, Tshz2, Scd2, Inha, Ndufa12, Phaf1, Timm10, mt-Nd4, Suco, mt-Cytb, Cpq, Maged2, Nr2f2, Gja1, Fam76b, Abhd17a, Alg8, Ncbp3, Cdkn2aip,
Pdpn, Or7g29, Dpysl2, Fam110a, Cyth1, Hnmt, Dmtf1l, Rdh14, Rpl24, Btg1b, Sharpin, Utrn, Slc15a4, Rhob, Sft2d3, Yipf4, Ugt2b38, Rps27, Dok5, Grcc10, mt-Co2, Gm18765, Tmsb4x, Fth1, Opn3,
Rpl37, Dclk3, Mgat4d, Gm5890, mt-Nd2, Ifitm2, Zfp658, Nalf1, Ptges, Mis18bp1, Gsta3, Selenot, Btg1, Srrm4, Cpd, Cldn34d, Sp140l1, Myo7b, Prokr2, Snhg11, Amhr2, Ddit3, Cbfa2t3, Slc25a3, Cdk7,
Asgr2, Uqcrb, Glis1, P2ry1, Eddm13, Tm9sf2, Vezt, Ccl21a, Gemin6, Sox6, Fdps, Topors, Fam241b, Epcip, Gna14, mt-Nd5, Ppara, Tmem176b, Bmp3, Crip1, C5ar2, Fmo6, Ctsl, Ccnt2, Krt79,
Arl6, Rpl13, Cox5b, Ranbp2, Cyp2c67, Eif1, Mtrnr2l7, Ramacl, Gm6121, Ifi203, Satl1, Tex26, Ctla2a, Dync2li1, Gm10053, Cycs, Krt73, Tmem107, Zfand2a, Nr3c1, Cpe, Rbm3, D16Ertd472e, Mgst1, Rad21, Gm4565,
Tenm4, Kera, Tipin, Serpinb3a, Srsf6, Gm5157, Gm29216, Csta2, Cdca3, Bbs7, Mpo, Slc45a2, Crnkl1, Snrpf, Kctd8, Tnfsf11, Tceal9, BC005537, Myh2, Rpl29, Wt1, Gm5891, Hs6st2, Rpp30, Ppp4r3b,
Fdx1, Arf6, Cep120, Jund, Cimip1, Gpm6b, Gm1993, Taf13, Timm22, Cited2, Rps3a1, Kifbp, Dock10, Hdgfl2, Sav1, Akr1cl, Gm6902, Mgp, Gm28438, Ddx20, Rpl13a, Iqcf1, Epc1, Hycc2, mt-Atp6,
Sox5, Ms4a6d, Cth, Itpr2, Serpinb1a, Hmgn1, Tmem230, Clu, Vmn2r65, Cst3, Smok2a, Tnik, Thbs4, Cnmd, Rbm7, Jak2, Zfp618, Pgam1, Gckr, Nrcam, Gm4513, Stpg2, Mpc1, Fshr, Ppm1g,
Adgrf5, Ccl2, Rybp, Sh3bgrl, Ei24, Ccl11, Far2, B020011L13Rik, Gm28360, Fra10ac1, Rbms3, Mfhas1, mt-Nd1, Terf2, Heph, mt-Co3, mt-Nd3, Lrr1, Zfyve19, Hpgd, mt-Nd6, Fxyd1, Cd63, Slit3, Prpf39,
Zdhhc7, mt-Atp8, Amd1, Apc, Dcdc2c, Idi1, Epdr1, Eif4a2, 4930470P17Rik, Nupr1, Ctnnb1, Ppp2r2d, Gm5624, Eri1, 1700048O20Rik, Krt25, Dut, Dcn, Gm10662, Tesl2, Alppl2, Atad5, Or13p8, Prr23a4

Down-regulated or lower (250):
Gm4767, Plin3, Zfp248, Blzf1, Dhrs11, Ank, Gripap1, Tcea3, Dpysl5, Mlf1, Tmem50a, Tuba1c, Gm14654, Gstp1, Actl6a, Zfp141, Zfp994, Sp110-ps2, Ldhb, Swap70, Bmp15, Ahr, Pgrmc1, Lrp6, Stat5a,
Pgap1, Slc25a4, Uqcc6, Lage3, Eri2, Ssr1, Tirap, Meikin, Srp54a, Ubb-ps, Bub1b, Pafah1b2, Stxbp2, Serpinc1, Cbr1, Agpat5, Supt20, Ccdc172, Zfp870, Rbm44, Mrps10, Ada, Hsd17b4, Evi2b, Zfp81,
Sms-ps, Hsp90ab1, Proca1, Gm5641, Ubb, Srp54b, Mrpl9, Ckap2l, Sp110, Acadm, Spin1, Zfp558, Slc10a3, Xlr4c, Stxbp3, Tbc1d32, Cep20, Mxra8, 2610021A01Rik, Slc11a2, Pef1, Dcpp3, Zfp433, Stx7, Mkrn2,
Lratd1, Esd, Xlr4a, Gng5, Commd6, Fancl, Gins2, Gm10709, Blmh, Chchd5, Tmem256, Hspa2, Rpgr, Fam228b, Tmem47, Zfp938, Ssr4, Zfp518a, Fbxw20, Stk31, Zfp788, Tex12, Sall4, Sms, Zfand1,
Xlr4b, Dip2c, Gpr155, Dmac2, Gper1, Gtpbp10, Nudt17, Rgs19, Gm10364, Zp2, Zfp809, Ednrb, Msantd4, Pecr, Cyp20a1, 4930503L19Rik, Plpbp, Zfhx3, Arid4a, Dhrs3, Map3k15, Pfn4, Miga1, Itgb3bp, Apool,
Gm21358, Zscan12, Commd9, Rbm12b1, 9930012K11Rik, Pgk1-rs7, Haus8, Pgm2, Sh3bgrl2, Acat2, Myzap, Zmym6, Adm2, Gnpda2, Htatip2, Mocs2, Nup37, Topaz1, Ccdc88a, Taf1, Zbtb46, Abca5, Pfkfb2, Polr2h, Atic,
Rnf113a2, Crot, Trim44, Sdhaf3, Tcn2, Mydgf, Nlrp5, Npm2, Mad2l1bp, Zfp410, Slc30a4, Samhd1, Gm10778, Btd, Gm8797, Zfp354b, Dhx29, Zbtb26, Hnrnph2, Ndufv3, Ift81, Dtd2, Fkbp6, Zfp160, Tbc1d25,
Oas1e, Pld3, Nlrp14, Pot1a, Zfp229, Sptssa, Gm13841, Prdx3, Pdlim2, Lrif1, Mpzl3, Marveld2, Xlr3b, Kit, Tcstv3, Nudt1, Gk, Parp8, Lcp1, Hdhd2, Zfp936, Gm8210, Ica1, 2810021J22Rik, Zfp110,
Nlrp9b, Eif3e, Abhd10, Bloc1s2, Pggt1b, Zfp933, Zfp959, Cep85, Pole2, Sdcbp, Rrm1, Fastkd2, Ddx19b, Wsb1, Psme2, Twnk, Nde1, Araf, Idh3g, Trim71, 4930562C15Rik, Pdlim1, Lhpp, Rpf2, Pdlim5,
Ece2, Gm4924, Gtf3c6, Zfp27, Cryl1, Rbmx2, Ddx1, Msrb1, Spcs3, Xrcc5, Rabepk, Efcab7, Mpg, Cage1, Khdc1b, Gsdme, Ubl4a, Zfp770, Ankrd13c, Zpbp2, Rrp36, Gpx6, Tbrg1, Tom1l1, Pla2g4c

Gene set: Mll2 Conveys Transcription-Independent H3K4Me3 GSE93941 1
Study: GSE93941
